Organism: Homo sapiens
Source: BioGRID ORCS
Library: Avana (CRISPRn, knockout, Cas9)
Format: Pool, negative selection
Genes scored: 17670
Analysis: CERES
Hit criterion: Score.2 (FDR) < 0.05
Study: Meyers RM (2017), PMID 29083409

Hits (1809):
PSMA6 PSMA1 PSMB3 SNRPD1 PSMB5 SMU1 YRDC CCT3 SNRNP200 CDK1 RAN YARS1 SARS1 GINS2 PSMA3 PHF5A EIF2S1 RPL18 WEE1 PSMD14 DYNLRB1 CDC123 PAFAH1B1 PSMA4 POLR2L
RPL37 ATP6V0C POLR2I ETF1 LSM2 PSMA5 HNRNPK NARS1 NEDD8 ATP6V1B2 HAUS1 POLR2E BUB1B PSMD7 PUF60 CHEK1 BUB3 VCP RUVBL1 MAK16 PRPF19 KARS1 TUBB NUDT21 POLR3A
TRNT1 SNRPF SRSF2 VPS25 ALG11 PPWD1 CDC16 SF1 ISCU AURKB PSMA2 CDC23 CHAF1B TARS1 DTYMK RCC1 TXNL4A INTS11 KPNB1 EEF2 ANKLE2 SNRPB MCM5 SS18L2 AARS1
PRPF8 PRC1 SEC13 WDR1 NEDD1 ESPL1 RRM2 MASTL ANAPC11 SNRPA1 DPAGT1 SF3A1 RNGTT KIF11 RABGGTB PDRG1 PCNA RRM1 RPL23 POLR2A PPP2R1A RPS6 DTL POLR2B RSL24D1
XPO1 DDB1 RPL3 RFC3 TOP2A RPL4 DONSON CRKL HSPA9 POLR1C KRAS NUF2 GUK1 RPA1 CDC45 MTBP PSMD13 SNU13 CARS1 RPS15A SBDS TRMT112 POLD3 DBR1 NCAPG
SRSF3 RPS9 PSMD4 U2AF1 PRPF38A FARSB GINS1 CDCA8 PSMB2 CDC20 RPL14 EIF2B3 PSMB4 CDK7 DHX15 SF3B3 SMC2 TRAPPC3 HNRNPH1 PRELID1 RPS20 EIF3A COPB2 U2AF2 RPS11
POLE LRR1 HMGCS1 RPL11 XAB2 BIRC5 TUT1 METTL16 DHDDS RPL9 NIP7 ECD MYC RPL10A DNAJC17 CAPZB MED8 CSNK2B ECT2 ATP2A2 UTP4 ALDOA SPC24 UBTF TUBGCP2
ARL2 PRPF31 CDC5L NUTF2 GGPS1 WDR77 POLR3B PSMD6 SGO1 DCTN5 CNOT3 ATP6V1F DUT ARIH1 THAP1 UTP15 UBL5 RPS29 MED4 SRP54 RPL12 BUD23 BRF2 CHMP6 RACGAP1
TXN RPL5 RPS13 GPN1 GTF2B TIMELESS ORC6 CLNS1A MTREX SF3B5 RABGGTA SF3B4 PLK1 SNRPG POLR2G ANAPC4 NDC80 NAA50 INTS9 COPA ITGAV RBM22 PSMC3 SDE2 PPP2CA
DYNC1H1 CDC27 CIAO3 MTOR SNRPE CTCF SNAPC3 FAU RFC2 TUBG1 SOD1 BORA VPS4A PMPCA PSMB6 HAUS5 DDX54 PRIM1 ABCE1 RPS24 DDX10 ERH RUVBL2 POLE2 CDC7
RPS16 NSA2 SPOUT1 RPL32 LSM7 MED11 YJU2 TBC1D3C DDX49 PFDN2 POLR2J GTPBP4 DHX37 SRSF7 SSU72 CIAO1 PPP4C CHMP2A NCBP2 ACTL6A SNRPC GINS4 POLR1A ATP6V0B IARS1
MVK POLR3K KIF23 ATP6V1G1 TONSL CLP1 POLR2D LYRM4 UBE2I UBE2M SF3A2 RPL18A CCT4 SNRPD2 WNK1 EIF1AD ANAPC2 WDR5 RPL17 RPL8 DYNC1I2 HAUS3 SBNO1 PRMT1 NUP133
DDX47 PSMA7 PGD PAK1IP1 COPB1 EIF3CL FBXO5 DDX55 POLD1 SNW1 TCP1 SACM1L POLR1B RPS17 CPSF4 CCT2 LUC7L3 BUD31 SNAPC1 PWP2 ZMAT2 HAUS4 RPL7 EIF4A3 SSRP1
TANGO6 EIF5 SNRNP25 BRIX1 EIF3I PRPF6 ZPR1 MYH9 H3C15 UBR4 DCTN6 SNRNP35 USP5 NFS1 INTS3 RRP12 MMS22L VARS1 MFAP1 SKA3 MCM2 LTO1 NOC3L SNAPC5 RPL27
NUP93 CSE1L POLR3H RBM8A SFPQ WDR43 POLR2C ACTR1A EIF3D CFL1 DHX8 CDT1 TSR1 EIF2B2 RAD21 GAPDH IMP3 OSGEP HARS1 SNRPD3 POLR2F NRBP1 RPL24 SMG1 CRNKL1
COPG1 CPSF1 NUP85 RPS19 CHAF1A HAUS6 BANF1 FBL FOXD4 RPL19 RPLP2 SYS1 PSMC5 CCT5 PSMG4 SMARCB1 CTDP1 PSMB7 PES1 EPRS1 CPSF2 POLA2 GPN2 SUPT16H SLC39A7
WDR12 EXOSC8 EIF2B1 EIF4A1 INCENP UFM1 TRAPPC1 PPP1R10 NSF RRN3 CPSF3 RSL1D1 HINFP MED17 SNAPC2 PELP1 LSM6 RPL7A UBE2N DDX56 CDK9 PSMD3 QARS1 RPLP0 NOP56
MED30 SMC3 TFRC GPN3 WDR7 NCBP1 CNIH4 PSMD11 RNPC3 RPTOR LSM8 COPS3 PSMD1 EIF3E TOP3A FCF1 RPAP1 PRMT5 AIRIM DDX5 ATP6V1E1 PHB1 BYSL SEPHS2 WDR55
IMP4 WBP11 CHD4 TRAPPC8 POLR3F FEN1 THOC7 TRAPPC11 PHB2 MCM6 LSM3 SF3A3 RPL31 SMG6 RPS18 WDR74 CKAP5 ACTR10 NUS1 POLR2K TUBGCP4 RBM25 TINF2 RPAIN ELL
DDX41 TTC27 MAD2L1 PKMYT1 TRAPPC4 WDR70 CWC22 RPS8 GTF3A RPS28 TRPM7 MDN1 NELFB VPS28 GRPEL1 TICRR RANGAP1 TTK MCM4 AQR TOMM22 MIS12 SLC7A6OS MCM7 TRRAP
CCT8 USP36 NUP43 TBCD WDHD1 CDC42 NOP2 WDR18 AFG3L2 ZNF830 PLRG1 SKP1 GMPPB ATP6V1A WDR82 RPL26 YKT6 CFAP298 SAP30BP LONP1 SRSF11 EFTUD2 AHCTF1 RAC1 ARCN1
PCBP2 SRSF1 EFL1 NOP14 RAD51 USPL1 UBE2L3 MARS1 TAF1C RPA3 CENPW XRCC6 PCF11 SAP18 PDCD11 RPP21 GINS3 SYMPK NVL RBBP6 RPL38 CLTC PPP6C KAT8 WARS1
FERMT2 HYOU1 GNL2 SRRM1 SART3 CDK11A SRSF10 NIFK SYF2 DDOST GSPT1 URB1 ANAPC1 RPL13 PCBP1 MIS18A PFDN6 SEC61A1 ALG14 TBC1D3H NAPA CDC6 HSPA5 SNRNP27 RFC5
ZMAT5 BANP ELP3 COPS5 RPL27A KIN DAD1 KIF18A SEH1L PPAN SAE1 PRPF38B ALG1 PPIE GEMIN5 DMAP1 GAK PPIL4 COPS6 EBNA1BP2 UQCRH RPF2 SMN2 CCNK UTP20
TBCA POLR2H NAA20 URI1 CDIPT UBA5 TLN1 HSPD1 NMD3 COPZ1 NOL9 NOL10 UBE2C SNF8 STX5 RPS5 RTF2 PPA1 RPS3 ACTR8 DDX11 SUPT6H NAT10 MRTO4 SPC25
ANAPC15 EAF1 TSPYL5 ISY1 SPCS2 KRABD5 UBA3 COG3 CENPN SON PKM RPL15 PSMC6 TBL3 ZNHIT2 RPL35 PSMC1 RPS14 CCNA2 NRDE2 TMA16 ITGB5 EXOSC5 ELMO2 HSPE1-MOB4
RPN1 RPS27A NAE1 CDC73 TAF6 CSTF3 TFIP11 DNM2 PRKRA NUBP2 PPP1R7 MED22 BMS1 POP5 WWTR1 RACK1 SART1 SF3B2 CDCA5 PSMD2 WDR75 CDC37 PMPCB BCL2L1 AURKA
MED18 CENATAC NOP58 ALG2 TUBA1C UPF2 PRPF4 LSM4 EXOSC2 MMS19 PIK3C3 CSTF1 BCAR1 IPO7 NOP10 RPAP2 RPS25 TBCB NPLOC4 NUP88 DPH3 PAM16 UPF1 RBM39 FNTB
MVD HSPE1 NAA15 INTS1 ELP6 PCID2 ELP5 DDX23 CRCP ANAPC5 PYROXD1 XRN2 SNAPC4 PABPC1 TUBGCP3 HMGCR CIAPIN1 SMNDC1 CUL1 NUBP1 INTS5 RPA2 CCNB1 NUP98 INTS7
EXOSC4 ACTR2 FARSA ARMC7 DDX24 GBF1 GTF2E2 RAE1 ZC3H8 TUBGCP5 TNPO3 SNRNP70 EXOSC6 EIF4E RPS12 KANSL3 RBMXL1 RBBP5 RPS15 SPDL1 SUPT5H KCMF1 SEPSECS MCM3 IARS2
AFG2B HEATR1 SCFD1 LETM1 TIPIN RIOK1 SF3B1 TOMM20 RBM19 HNRNPU CENPK TBCC PRPF3 CHMP5 UBAP1 H2BC11 MAT2A ABCF1 SLU7 CHORDC1 TAF5 RPS2 GTF2A2 TMEM258 DDX18
PSMD12 JAZF1 NOC4L RBBP8 PRELID3B SPCS3 TRAPPC5 EP400 NACA METTL14 RPL23A SENP6 MED6 PPIL2 PREB EEF1A1 NXF1 NUP205 KAT5 RPP14 UTP3 VPS13D PMF1 GPX4 IPO11
KNL1 CIAO2B AP2M1 TRIAP1 EIF2B4 TERF2 NGDN URM1 ILF3 HNRNPL LCMT1 THOC5 RNMT LTV1 VPS51 NDOR1 COPS4 CHERP YARS2 INTS4 NELFA THOC1 RPL37A RCL1 DHFR
DCTN2 RPS23 POLR1H EIF3B EEF1G MZT1 NOP16 ZNF207 SNIP1 GOSR2 TSG101 SMC4 MED28 RFT1 MCM3AP ATP1A1 PSMG2 STX18 GPS1 SF3B6 GMNN RTCB NLE1 TSEN54 DARS1
PPP1R12A TIMM10 PPARGC1B GTF2H4 SRP14 PPP1R11 SHQ1 TIMM23 HDAC3 NRF1 MPHOSPH10 NUP160 SKA1 RBBP4 GNL3 TUBB4B RBM17 RPS3A AKIRIN2 NOL12 MED20 ZC3H18 MIS18BP1 HNRNPC CHCHD4
ZBTB35 DSN1 DDX20 IK VPS18 EIF3H IDH3A TOMM40 CTR9 LARS1 GTF2F2 DHX33 WDR3 PSMG3 POLR1E RMP64 POLR3C DOCK5 PSTK H2BC14 CCDC174 RPP30 DDX42 CDK2 POLR3E
NPAT ELAC2 PTK2 PSMB1 UBA52 H2BC4 PAXBP1 ST20-MTHFS NUP155 EXOSC7 ARPC4 MEPCE HMGN2 FMC1-LUC7L2 USP37 ASF1B GARS1 RBM14 RNF4 GTF2E1 TPRKB INTS14 FAM25G RPL34 RPP40
PI4KA RPF1 NCAPD2 CMPK1 GRWD1 CACTIN TPT1 ZBTB17 CCDC86 TXNL4B POMP ATP5F1A KRI1 ATP6V1C1 H2BC13 RPLP1 SUPV3L1 LSM5 MED26 GALP SRFBP1 CCNH ESF1 CHCHD1 GGTLC2
EIF3M UFL1 ELP1 FIP1L1 COPS2 GTF2H1 ZNF559 DNAJC8 NUP214 PSMC4 TOP1 CHMP3 GOLGA6A EIF3F PHAX DNAAF10 CEBPZ GMPS RNPS1 DHX16 TTI1 DDX51 UBIAD1 UBC ADSL
POLR3D CDC40 RPL17-C18orf32 SRP72 AFG2A ANAPC10 RFC4 CENPT PGAM1 SKP2 PFN1 DDX19B RPL36 RRP1 SOD2 DCTN3 EIF3G RARS1 PTPA AP2S1 EXOC3 NHLRC2 SPDYE1 PAF1 ATP6V1D
ORC1 ACTB PPP1R8 CCND1 EXOSC10 LSG1 KRR1 FLII SMARCE1 BRF1 RBM48 EIF4G1 NFYC CEP192 NUP62 EIF6 WDR33 CCT6A PSMC2 GJA3 SNUPN CCT7 PLA2G10 YEATS4 UBA2
IPO9 DHX9 SRP68 NKAPD1 NFYB ATP6V1H ACTR6 DIS3 OR1J1 HIRA DHPS UFD1 SEC61G SETD1A ANAPC13 ESS2 MCMBP PWP1 TAF2 HAUS2 RPL7L1 OR5K2 CHGA DNAJA3 TEAD1
ZFP90 PRPF40A PABPN1 RBM28 NUP107 TARDBP USP39 ARPC3 CCAR1 KTI12 TTI2 SFSWAP CHTF8 USP8 HSCB EIF2B5 RRP15 TRMT5 NBPF3 NCAPH CEP85 PTPN23 AQP7 BOP1 NBEAL1
ETFB TBC1D3B TUBB8 MED21 PPP4R2 FTSJ3 UTP11 HGS VPS41 ATP5ME TSEN2 CEP131 RPS7 FAM32A UTP18 NOL11 ACTR3 ALG1L1P TELO2 ZNF492 RPL6 NDUFAB1 POGZ GEMIN6 ICE1
IFITM2 TXNRD1 HAUS8 ARGLU1 RIOK2 PLK4 PPP1R2 TPR ELP2 ADAR EMC7 CPSF6 NAA25 CWC27 HAMP ILF2 INTS8 VIRMA GPI MAD2L2 CENPH RRP7A EEF2KMT POLD2 AGAP6
OTOP1 SDAD1 SEM1 C9orf78 TRA2B ZCCHC9 UTP6 ATR ATP5MF RFC1 RPE CTU2 PSMG1 LAMTOR3 TMX2 OR7D4 CUL2 TPI1 KANSL1 ARFRP1 ATP5F1D EIF5B MNAT1 TICAM2 SASS6
GEMIN4 PRRC2A DENR COG2 METTL3 PNN DDX59 RPS10 H3-3A TRIP13 MRPS21 PSME1 ILK CYCS TNS3 VHL LCE1C FGF10 VMA12 EMC3 POTEG EXOSC3 CEP55 INTS2 TACC3
EWSR1 EPN3 MRPL33 VPS35 H2BC6 SLBP RPL36AL ROMO1 RAB10 TAF8 SEPHS1 KIF14 SUGP1 TUBGCP6 SPRTN TPP2 IPO13 SRP19 UTP23 CNN2 EXOSC9 SRCAP PPP6R3 RPS27 TSLIG1
ATF4 ZSCAN20 NUCB1 CYFIP1 MRPL21 THAP11 TIMM44 TAF1B ENO1 NDE1 DSCR4 ZNF317 OR7A17 DDX19A VMA22 THOC3 SNRNP48 DBF4 ATP6V0D1 RPAP3 TMED8 RRS1 IFITM3 NOL6 SURF6
SMG5 PLEKHG3 OR2T3 DCTN4 GOLGA6L6 BIRC6 MAD2L1BP U2SURP NUMA1 NCKAP1 NUDC GLMN EEFSEC BUB1 COG4 SYT1 PPP1CB NOTCH2NLA UFC1 YEATS2 NOP53 ZBTB7A H2BC15 SMARCA4 NELFCD
CHMP7 GRB2 NUP54 NOC2L GTF3C6 SRRM2 ZBTB11 ORC3 MRPL38 PPP1R15B NSMCE1 ZCRB1 CENPE CWF19L2 PPME1 ITGB7 OR2M3 SEC16A DYNLL1 ATP5F1B TIPARP STRN ATP5PB OR8D1 SLC7A8
MED9 GTF3C2 TMED7 KIF18B PRP4K UBA6 DDX52 ANKRD20A2P PSMD8 SLC4A7 EPC2 ZNF468 LENG8 OSBP ARID3A PDCD2 GTF3C1 OIP5 HSP90B1 GRAMD1A WDR46 RPSA ING3 WBP1L SPATA31A6
THG1L MYBBP1A SUMO2 TEX10 BDP1 SNRNP40 CINP TAF7 RBX1 TBCE NCAPD3 CAB39 CTNNBL1 UBE2D3 KDSR KIF2C CFLAR VEZT SDC1 SRF BAP1 ERCC2 ATP5F1E PDPK1 RTRAF
GOLGA8K PPP1CA ARPC2 ZNF254 PPY LRRC37A3 PRPF18 SLC35B1 PPP1CC ORC4 ARRB1 SRRT TMED2 IYD WAC RPS21 LIN52 KDM2A BUD13 OR1D2 POT1 TGFB1I1 NOL8 NUP153 PPRC1
CENPC NUP58 ZNF692 PSG8 PDCD6 MYADM MFN2 PABPN1L TTC1 TP53RK INS NOL7 MED7 H2AC20 LIN9 MTPAP SLC35G6 TAF1A RANBP2 DHX38 VPS33A PGS1 TNNT2 OR6F1 RIC1
LAMTOR2 CDC26 XRCC5 TSC22D2 ACIN1 EIF4G2 COPE SUGT1 CRAMP1 TIMM13 TARS2 ISG20L2 GTF2H3 UTP25 HJURP OR1J4 SMC6 ATP5F1C DLG1 BTF3 E4F1 H2BC3 NUDT4 NUCLEOLIN SET
DCTN1 NOP9 GTF3C5 EXOC2 ANKRD49 KRT18 SRBD1 SLC39A10 AGAP5 YTHDC1 RGPD4 DDTL ZNHIT6 ZNG1B WDR25 ALYREF ZNF676 CPOX GFER GTF2H2C GSDMA VPS29 MRPL57 CMTR1 ATXN7L3
OR4E2 OR51E1 ELOB PNPT1 TAF10 EIF4B SAMD4B PPAT COPS8 INTS13 RTEL1 COG1 AHCYL1 UNC50 HSPA8 NDUFS5 PI4KB RTF1 GTF2F1 HNRNPM MYO1H PYM1 NUMBL PTCD3 ZNF284
NCAPH2 RNF40 POP1 TYMS CNOT2 RAD9A SLC2A1 H3C13 NPEPPS TNFAIP2 HLA-C KCNC3 DDX46 NELFE ZNF382 YJU2B INO80 SLC39A5 MARS2 MRPS27 REV3L ERCC3 TNNT1 LINC03124 LSM11
CMKLR1 NHP2 ASB4 TUBA1B PDE4DIP PFDN1 PDCD7 MRGBP KRTAP4-2 CRIPTO LAMTOR1 FAM86B1 PNISR RAD51C RPL28 EXOC5 GOLGA8R PXN CRLS1 VPS37A H2AC13 STARD7 MOCS3 DIMT1 HMGB1
EXOC4 CBX1 LSM10 TMEM184A MCRS1 SLC25A3 MRPS14 UFSP2 SGSM2 KLC2 SLC38A7 ZC3H13 SLC7A5 RPP38 MRPL43 LURAP1L WSCD2 MST1 TAF1D TRPV3 ZNF217 CTC1 PISD AHCY BCAS2
NSL1 EIF5A TIPRL INTS15 BCCIP OR7A10 NPM1 OSTC 729574 COX5A ZNF480 SEC61B CD2BP2 TAMM41 SMARCA5 ZNHIT3 VPS72 DDX27 RFFL OR10Z1 RNF20 MRPL27 MRPL12 MRPS23 RNF14
AATF HOXD13 E2F6 PSG6 CSNK1A1 SDHD GLE1 RARRES2 NPIPA5 CEACAM5 SPTSSA RCOR1 PTPMT1 ODR4 NSMCE3 RGPD6 TUSC3 TIMM9 CTU1 BTF3L4 TPX2 DLST GTF2H2 OR2T4 RPN2
OR4S1 RAD52 ZNF442 COASY H2AC4 CHMP4B MSTO1 CFDP1 EXOC7 RIC8A KRT10 BRD8 PDAP1 ARID1A SEC63 WTAP MED31 UBXN4 NBPF11 OR1E2 C12orf76 LINC03040 CLSPN QRICH1 PPIL1
DDX6 STRAP MRPL10 PDCD6IP PPM1E TEN1 PSMD9 GLRX5 CCDC9 HYPK OGDH YAE1 CHMP1A MKNK1 ATPAF2 STIL ZFC3H1 MRPL2 CHLSN CYC1 LSP1 SDHAF2 GET3 SDHC VMP1
SNRPA CADM4 ZNF253 H2BC10 EXOC8 CERS2 ADRM1 RPL29 ADSS2 BRD4 FOXM1 DYNC1LI2 SCAF1 SDHB DHFR2 BCLAF1 SMC5 CIT MAP2K7 MLST8 NCAPG2 TTC4 UBE2S CAP1 CSNK2A1
IDI2 ZFP69B IFT70A DEK YBX1 GET1 MRPL53 COX5B PNKP NDUFB3 H2AC12 ZBTB4 KPNA6 AMBRA1 CYP2A13 PPAN-P2RY11 CCNF POLR1F NOS1AP RNF8 RAD17 SPTLC2 MOB4 HOXB13 PRAMEF20
MOG ZNF407 NSMCE2 HECTD1 H2AX GPX5 TAPT1 SETD2 PELO LRRC37B ASH2L ZMYND19 POLRMT AK6 C1orf216 YY1 PPIH PFDN5 KRTAP5-7 ISCA2 PCDH1 NOB1 ORC5 TSEN34 COX7C
ANKRD11 TGS1 KIF20A MAU2 UBE4B GSTT2B GNB1L ZNF574 FPGS RHEB NDUFB4 SUCO NUP35 OR8A1 LPA POTEC PAK2 RBAK-RBAKDN TBP KRTDAP RNF5 LEMD2 RPL35A RBM42 UNC45A
MRPS12 DR1 ZNF763 LIN54 CYS1 GYS1 PLEKHN1 GOLGA8N SARNP TMED10 MRPL16 CLDND1 DDX1 FAM25A ARGFX ERICH6B TUBA1A ST20 ABT1 RPL30 ZNF669 ANGEL1 LCN10 NAF1 OR4F4
CENPS ACHE GOLGA6L10 ADAT2 ADAM23 UROD OR2T5 OR5L2 MRPL4 DGKD RHOA MED27 CEACAM6 POTEF LIAS ZNF236 ATP5MG FXN ECT2L ACTR1B MRPL45 VCL TMEM82 CSDE1 DEFB127
FKBP3 GTF2A1 DNMT1 SRMS TUBB3 DYNC1LI1 GEMIN7 SLC9B1 MRPS11 UMPS ATMIN RAD51D VARS2 ATP10B ELAVL1 VRK1 AARS2 EPHA5 MRPL20 BHMT2 EXOC1 NFRKB MRPL41 ELP4 FNTA
CFAP97 IMPDH2 CXXC1 RSRC2 CAMLG TMEM132A DNAJC13 MRPL55 RIPK3

Screen: Cell-essential genes in SNU-410
To identify gene hits at an FDR < 0.05, ORCS estimated FDRs for the CERES Avana dataset using customized gold-standard positive and negative sets of genes. The custom positive set included genes essential in at least 90% of cell lines in both the CERES Avana dataset (PMID:29083409) and the 10 lines included in Bertomeu et al. (PMID:29038160). The custom negative set included genes essential in zero cell lines from one of the two datasets and in <=10% of the other dataset.
Cells: SNU-410 (Pancreatic Adenocarcinoma Cell Line)
Setup: Timecourse, 21 Days
Phenotype: cell proliferation
